# CRCGN010_HEPG2_24H:K15

Organism: Homo sapiens
Source: Harmonizome dataset Carcinogenome Chemical Perturbation Carcinogenicity Signatures
Set type: small molecule perturbation
Association: gene-small molecule perturbation associations by differential expression of gene following small molecule perturbation
Measurement: gene expression by L1000 assay

lithocholic-acid 9.95 um perturbation at 24 h in HEPG2 (Carcinogenome)

Increased expression (29):
- AMDHD2 (amidohydrolase domain containing 2)
- HERC6 (HECT and RLD domain containing E3 ubiquitin protein ligase family member 6)
- NUDT9 (nudix hydrolase 9)
- ABCC5 (ATP binding cassette subfamily C member 5)
- GPER1 (G protein-coupled estrogen receptor 1)
- BPHL (biphenyl hydrolase like)
- PRR15L (proline rich 15 like)
- STIMATE (STIM activating enhancer)
- CRELD2 (CRELD disulfide isomerase 2)
- CIAO3 (cytosolic iron-sulfur assembly component 3)
- PLSCR3 (phospholipid scramblase 3)
- ADGRE5 (adhesion G protein-coupled receptor E5)
- CCNE2 (cyclin E2)
- TBXA2R (thromboxane A2 receptor)
- BIRC2 (baculoviral IAP repeat containing 2)
- IKBKE (inhibitor of nuclear factor kappa B kinase subunit epsilon)
- LCN2 (lipocalin 2)
- CHN1 (chimerin 1)
- CBR3 (carbonyl reductase 3)
- MAP3K4 (mitogen-activated protein kinase kinase kinase 4)
- KAT6A (lysine acetyltransferase 6A)
- MAP7 (microtubule associated protein 7)
- DCUN1D4 (defective in cullin neddylation 1 domain containing 4)
- IPO13 (importin 13)
- EPHA3 (EPH receptor A3)
- HOXD10 (homeobox D10)
- TGFBR1 (transforming growth factor beta receptor 1)
- TIMM22 (translocase of inner mitochondrial membrane 22)
- SMIM40 (small integral membrane protein 40)

Decreased expression (28):
TLR4, ZNF586, CCNB2, NGRN, TLCD3A, TRIB3, CCDC86, ZDHHC6, CDKN1B, LDHD, TNFRSF21, TARBP1, OXA1L, HAT1, PPP2R3C, VDAC1, G3BP1, DNAJA3, MAPK13, NRIP1, FBXL12, WASHC4, CASP7, RNF167, EIF5,
ZNF587B, ITGB1BP1, DDX3Y
